Organism: Homo sapiens
Source: Enrichr library LINCS L1000 Chem Pert Consensus Sigs
Set type: genes differentially expressed after treatment with a drug or compound
Resource: https://maayanlab.cloud/sigcom-lincs/#/Download

Up-regulated or higher (250):
ESR1, NAV2, MAP1S, CEACAM1, TPBG, NFASC, PLK1, LRRC8D, MEIS1, TOB1, BTG3, CD79A, GRB14, PNMA2, ANOS1, BCL7A, ACADM, HIGD2A, GRIA2, TKT, AKR1C3, CALR, PSCA, TPD52, PPP2R5C,
PCLAF, MYO6, BBOX1, GNAS, LRRN3, ZNF185, CXCL14, TCN1, SORBS2, S100A8, SLPI, MTA1, SNX5, VPS72, WEE1, STMN2, UCP2, ROR1, VCPKMT, TSPYL5, RPL39L, AQP3, LSM8, CDR2L, CD79B,
ELANE, HPGD, EHF, PRPF4, CTSV, UPK1B, CXADR, PODXL, CYP46A1, SULF1, PPA1, NEDD4L, SMAD7, KIF20A, ABLIM1, CDC25B, KRT16, PANK2, ZMYND11, CLIC4, PLAAT3, PDZRN3, LAMP5, LUM, NRGN,
MBP, MID1IP1, REEP5, GPD1L, VSIG4, GADD45G, OSBPL10, ATRN, FNBP1L, AUTS2, PLCB1, CIAO3, SAP30, RRAS2, LOX, EIF3M, TGFBR2, LRRC8B, NARS2, PTCH1, CYP4B1, MALL, FOSL2, EHD3, EMX2,
VPREB3, SMARCC2, FNDC3B, KLF9, WFDC2, ACKR3, PAX5, LIMCH1, ASS1, REC8, PAM, SPTSSA, FLRT3, CAPN3, RRS1, UTRN, ARPP19, KRT17, COX5A, CALD1, USP25, CHEK2, KRT5, DACH1, ARMCX2,
TMEM47, EYA2, AKTIP, SST, MCCC1, MEX3C, COL9A2, SCARB2, SH3YL1, GPSM2, LRIG1, MRPS16, GAB2, CLIC3, MMP11, PTX3, POU4F1, ZDHHC11, ADK, TCIM, PFKFB3, PDE2A, CCDC6, PHACTR2, PSD3,
CHP1, KLK5, MAST3, CRABP2, CHST1, NEBL, ADGRL2, CHGA, CDH2, TOP2A, DNAAF2, TMEM243, TXNDC9, LMAN1, TSPAN14, GCH1, ADAM10, RNF167, CXCR5, FBLN5, INA, SUPV3L1, SLIT2, PCP4, NDRG4,
SLC25A24, TSPYL4, GSTA4, FOLR1, SPG21, RBM34, MECOM, RCN2, LMO3, VLDLR, GABRA5, CRIP1, GABRP, SSX2IP, RAPGEF5, TSPAN12, PEG10, ALPL, MBD2, SPON1, VGLL4, SOX17, TPD52L1, FBP1, CRIP2,
POU2AF1, SPIN1, LGR4, EML4, KRT7, S100A9, CCN3, PIK3R1, PFN2, RPS6KA5, LYPLA1, DUSP2, PCNA, TMEM45A, ZDHHC13, CLNS1A, GJA1, CS, SCNN1A, VTCN1, KLHL2, PASK, R3HDM1, DEPTOR, CHSY1,
RASL10A, STX1A, SWAP70, TOX, PKM, ENC1, NR1D2, CLIC5, SMAD6, MAMLD1, TIAM1, OXR1, TRPS1, ACSL1, UNC13B, FZD3, WDR7, JAG2, MARCKS, GOLGA8A, TACSTD2, CHD7, APLP1, PTH2R, SYT11

Down-regulated or lower (245):
A2M, ABCG2, ACKR1, ACOT7, ACP5, ACSL3, ACTG2, ADA, ADGRG2, ADIPOR1, ADORA2B, AGT, ALDH1A3, ANPEP, APOD, ARHGAP6, ATF3, ATP2A3, AXL, AZGP1, BCL2L1, BIK, BIRC2, BIRC3, BLVRB,
BMP2K, BPGM, C1R, C1S, CANT1, CARD10, CAV1, CCDC88A, CCL19, CCL20, CCL21, CCN1, CD1B, CD1C, CD1E, CD99, CEACAM5, CEMIP, CFH, CHI3L2, CHIC2, CHL1, CHN2, CHRNA9, CILP,
CLCA1, CLIC1, CNOT4, COCH, COG2, COL15A1, COL6A2, COL6A3, CPQ, CPT1A, CPVL, CSRP1, CST3, CTNNBL1, CTSA, CXCL13, DHRS9, DIXDC1, DKK1, DLK1, DLX2, DNAJB14, DSE, DUSP5, EEF1A2,
EIF2D, EIF3B, EIF4E, EIF5A, EMP3, EPS8, FAXDC2, FBXO11, FCGBP, FECH, FLNC, FN1, FOSL1, FYB1, G0S2, GADD45A, GAS6, GCLC, GDF15, GLB1L2, GMPR, GRWD1, GSDME, GSS, GUK1,
GYG2, HBS1L, HEPH, HERPUD1, HLA-DQA1, HMBS, HMGCS1, HMOX1, HSD11B1, HSPA8, HSPB8, IARS2, IFRD2, IGHMBP2, IL1R1, IL6R, IL7, IL7R, ISG15, ITGA5, ITM2A, ITM2C, JUN, KCND2, KCNE4,
KCNJ16, KHNYN, KLK2, KLK3, LAP3, LAT2, LCK, LEF1, LGALS3, LITAF, LSM5, LST1, LYZ, MAGEB2, MAP1LC3B, MB, MGLL, MICAL2, MIPEP, MKRN1, MLPH, MMP9, MSMB, MT1M, MTCL1,
MYLK, NAV3, NEFH, NID1, NID2, NKX3-1, NLGN4X, NPIPB3, OPN3, P3H2, PACSIN2, PAGE4, PARM1, PARP12, PCTP, PDGFC, PDLIM5, PHLDA1, PLA2G2A, PLAC8, PLGRKT, PLXNB2, PNMA1, POLR2I, PSAP,
PSMD2, PTGES, PTGS2, PTTG1IP, PUDP, PVALB, RAMP1, RELB, RETREG2, RETREG3, RLN1, SCN3A, SELE, SELL, SERPINF1, SLC1A5, SLC22A4, SLC26A3, SLC2A1, SLC4A4, SLC7A11, SNAI2, SNX10, SPARCL1, SPINK4,
SPON2, SPRED2, SRPX, ST13, STEAP1, STK10, STK32B, SUSD5, TAP1, TARP, TCF7, TCTA, TFF3, TFPI, TGFA, TGFBI, TIMM17B, TIMM22, TIMP1, TIMP3, TM9SF3, TMEM158, TMEM176B, TNFAIP3, TPTE,
TRIM58, TSC22D1, TSPAN1, TSPAN4, TSPAN5, TSPAN7, TSPAN8, TUBB2A, UBA1, UGDH, UROD, USP9X, VCL, VPS28, WDR1, WDR45, XK, ZFPM2, ZNF12, ZNF586

Gene list: U-54494A
